Organism: Homo sapiens
Source: Harmonizome dataset Carcinogenome Chemical Perturbation Carcinogenicity Signatures
Set type: small molecule perturbation
Association: gene-small molecule perturbation associations by differential expression of gene following small molecule perturbation
Measurement: gene expression by L1000 assay

Increased expression (50):
- MTHFD2 (methylenetetrahydrofolate dehydrogenase (NADP+ dependent) 2, methenyltetrahydrofolate cyclohydrolase)
- AARS1 (alanyl-tRNA synthetase 1)
- PRR7 (proline rich 7, synaptic)
- CARS1 (cysteinyl-tRNA synthetase 1)
- IGFBP3 (insulin like growth factor binding protein 3)
- GARS1 (glycyl-tRNA synthetase 1)
- GRB10 (growth factor receptor bound protein 10)
- PYCR1 (pyrroline-5-carboxylate reductase 1)
- CXCL2 (C-X-C motif chemokine ligand 2)
- PMAIP1 (phorbol-12-myristate-13-acetate-induced protein 1)
- ASNS (asparagine synthetase (glutamine-hydrolyzing))
- TRIB3 (tribbles pseudokinase 3)
- EDEM1 (ER degradation enhancing alpha-mannosidase like protein 1)
- CCP110 (centriolar coiled-coil protein 110)
- PSAT1 (phosphoserine aminotransferase 1)
- TWF2 (twinfilin actin binding protein 2)
- ADGRE5 (adhesion G protein-coupled receptor E5)
- CHAC1 (ChaC glutathione specific gamma-glutamylcyclotransferase 1)
- HMOX1 (heme oxygenase 1)
- YARS1 (tyrosyl-tRNA synthetase 1)
- PXMP2 (peroxisomal membrane protein 2)
- LOC102724560 (cystathionine beta-synthase like)
- PCK2 (phosphoenolpyruvate carboxykinase 2, mitochondrial)
- PLEKHJ1 (pleckstrin homology domain containing J1)
- SLC1A4 (solute carrier family 1 member 4)
- CXCL3 (C-X-C motif chemokine ligand 3)
- RELB (RELB proto-oncogene, NF-kB subunit)
- SHMT2 (serine hydroxymethyltransferase 2)
- PHGDH (phosphoglycerate dehydrogenase)
- ACTMAP (actin maturation protease)
- TNIP1 (TNFAIP3 interacting protein 1)
- MARS1 (methionyl-tRNA synthetase 1)
- TBXA2R (thromboxane A2 receptor)
- TRIB1 (tribbles pseudokinase 1)
- KLC3 (kinesin light chain 3)
- HMGA2 (high mobility group AT-hook 2)
- INHBE (inhibin subunit beta E)
- VSIG2 (V-set and immunoglobulin domain containing 2)
- DUSP4 (dual specificity phosphatase 4)
- ANO10 (anoctamin 10)
- PYGB (glycogen phosphorylase B)
- GOLGA3 (golgin A3)
- KCTD13 (potassium channel tetramerization domain containing 13)
- CHFR (checkpoint with forkhead and ring finger domains)
- ST6GALNAC2 (ST6 N-acetylgalactosaminide alpha-2,6-sialyltransferase 2)
- PACSIN3 (protein kinase C and casein kinase substrate in neurons 3)
- FBXO46 (F-box protein 46)
- SLC1A5 (solute carrier family 1 member 5)
- SLC38A2 (solute carrier family 38 member 2)
- PHKA1 (phosphorylase kinase regulatory subunit alpha 1)

Decreased expression (47):
- ALDOC (aldolase, fructose-bisphosphate C)
- S100A4 (S100 calcium binding protein A4)
- CD81 (CD81 molecule)
- HAT1 (histone acetyltransferase 1)
- YME1L1 (YME1 like 1 ATPase)
- UFM1 (ubiquitin fold modifier 1)
- CD320 (CD320 molecule)
- MSMO1 (methylsterol monooxygenase 1)
- MCM3 (minichromosome maintenance complex component 3)
- HOXA5 (homeobox A5)
- SKP1 (S-phase kinase associated protein 1)
- ZDHHC6 (zDHHC palmitoyltransferase 6)
- EIF5 (eukaryotic translation initiation factor 5)
- TSPAN3 (tetraspanin 3)
- CRYZ (crystallin zeta)
- C1GALT1C1 (C1GALT1 specific chaperone 1)
- NSDHL (NAD(P) dependent 3-beta-hydroxysteroid dehydrogenase NSDHL)
- VPS28 (VPS28 subunit of ESCRT-I)
- CAPZA2 (capping actin protein of muscle Z-line subunit alpha 2)
- PGRMC1 (progesterone receptor membrane component 1)
- FIS1 (fission, mitochondrial 1)
- PRR15L (proline rich 15 like)
- ADI1 (acireductone dioxygenase 1)
- POLE2 (DNA polymerase epsilon 2, accessory subunit)
- LAGE3 (L antigen family member 3)
- GTF2A2 (general transcription factor IIA subunit 2)
- SNX2 (sorting nexin 2)
- B4GAT1 (beta-1,4-glucuronyltransferase 1)
- CBR3 (carbonyl reductase 3)
- HEATR1 (HEAT repeat containing 1)
- DNAJA1 (DnaJ heat shock protein family (Hsp40) member A1)
- MTREX (Mtr4 exosome RNA helicase)
- FBXO3 (F-box protein 3)
- LAMTOR3 (late endosomal/lysosomal adaptor, MAPK and MTOR activator 3)
- UBL5 (ubiquitin like 5)
- INTS3 (integrator complex subunit 3)
- ATG3 (autophagy related 3)
- HLA-DRB4 (major histocompatibility complex, class II, DR beta 4)
- CETN2 (centrin 2)
- MEIS1 (Meis homeobox 1)
- BAG1 (BAG cochaperone 1)
- RNF11 (ring finger protein 11)
- PNRC2 (proline rich nuclear receptor coactivator 2)
- PSIP1 (PC4 and SRSF1 interacting protein 1)
- SLC38A6 (solute carrier family 38 member 6)
- TMBIM4 (transmembrane BAX inhibitor motif containing 4)
- CAB39 (calcium binding protein 39)

Set: CRCGN015_MCF10A.WT.HP_24H:H22
CH-223191 100.87 um perturbation at 24 h in MCF10A.WT.HP (Carcinogenome)
